Gene set: CRCGN016_MCF10A.WT.HP_24H:O01
Species: Homo sapiens
Database: Harmonizome dataset Carcinogenome Chemical Perturbation Carcinogenicity Signatures
Description: UnTrt perturbation at 24 h in MCF10A.WT.HP (Carcinogenome)
Set type: small molecule perturbation
Association: gene-small molecule perturbation associations by differential expression of gene following small molecule perturbation
Measurement: gene expression by L1000 assay

Increased expression (39):
PLCB3, CGRRF1, MOK, MYLK, INTS3, POLE2, MEF2C, TBPL1, HBA1, CAPZA2, TBC1D10C, DNAAF2, TXNDC9, PDIA5, CAMKMT, LYRM1, TEX10, SMAD3, TLCD3A, WDHD1, SIAH1, TMEM9B, TEFM, SCRG1, TIPIN,
ADRB2, RPP30, THADA, TMEM11, NUP54, DBF4, TLE3, MNAT1, PUS7L, PKIA, P2RX7, CRIPT, POLR1G, LIMD1

Decreased expression (27):
IARS2, DNM1L, BASP1, TIMP1, ARID4B, PIK3C2B, YARS2, TRAP1, KLHL3, CAPRIN2, ESYT1, TMEM109, PIGG, CD81, COG7, DPP3, SLC75A1, S100A8, RAB3GAP2, SEMA3G, IL2RG, ASB8, TUBB6, SOD1, FKBP9,
ERGIC2, KLF7
